Organism: Homo sapiens
Source: CM4AI KOLF21J CRISPRi Gene Perturbation Atlas, Harmonizome

Up-regulated genes (212):
ABAT, ABRA, ADAMTSL5, AKNAD1, AKTIP, ALOX15B, AMBP, APOA2, APOL6, AQP8, ARAP1, ARHGAP20, ARL1, B3GNT6, BHMT2, C11orf91, C1orf232, CCDC198, CCDC38, CCDC68, CCN5, CCN6, CCNI2, CCNO, CDS1,
CEACAM20, CEBPG, CFAP97D2, CIMIP6, CLDN10, CLXN, COX7A2, COXFA4L2, CPSF4L, CRABP1, CRYAA, CTSF, CUL1, CXCR4, DCST1, DIP2A, DNASE1L2, DNTT, DRD2, EDN2, EFCAB12, EGR3, ERVMER34-1, ESRP2, ETFRF1,
EVPLL, F2, FABP4, FAM180B, FAM209A, FGD2, FGF21, FGF9, FIMP1, FOXL2, FXYD2, GABRR1, GATA1, GATA3, GBP3, GDNF, GIMAP4, GJB5, GJB6, GLUD1, GOLGA7B, GOLGA8R, GPRC5D, GSDMA, GSTM5,
GTSF1, GUCA1C, H2BK1, HAUS4, HAVCR1, HBZ, HES3, HIF1AN, HKDC1, HSPA14, HTR1B, IGSF5, IGSF8, IHO1, IL2RB, IL40, ITGA10, ITGBL1, KAT8, KCNJ14, LDHAL6B, LGALS4, LGMN, LHFPL7, LIG1,
LIPC, LOXL4, LRRC71, LYZ, MDC1, MEA1, MEIOSIN, MEP1A, METTL9, MLN, MOG, MOGAT3, MROH5, MRPS11, MS4A12, MS4A6E, MSANTD1, MSX1, MX2, MYEOV, NAV2, NBPF15, NDRG1, NDST4, NKTR,
NOS1AP, NPIPB9, NPPC, NRAP, NUP133, NWD1, NXF3, OR5AN1, OR5B2, OR6C74, OXSR1, PANO1, PCDHGA2, PGBD4, PGBDF, PHACTR1, PIK3CG, PIP4P2, PKP1, PLEKHS1, POLM, POM121L2, POTEG, PPDPF, PPP1R9B,
PRDM14, PRL, PRR4, PRSS54, PSME3IP1, PXDC1, RAPH1, RBP3, RBPJ, RELN, RGR, RGS21, RHAG, RNF113B, SCRT1, SCRT2, SENP8, SERPINC1, SGPP2, SH2D6, SIGLEC1, SLC17A3, SLC22A10, SLC23A3, SLC25A25,
SLC6A4, SLURP2, SLX1A, SMCO3, SMIM43, SPACA3, SRGN, TACR1, TAS2R13, TAS2R41, TBC1D3B, TBC1D3L, TEX12, TEX36, TGM4, TLDC2, TMC2, TMEM176A, TMEM26, TMPRSS7, TRAFD1, TRIM58, TRIM60, TRPM1, TSPAN15,
TTLL8, UCN3, UCP1, USP36, VCX3A, VTN, XRCC1, YARS1, ZC3H11D, ZFP57, ZNF782, ZP1

Silenced gene: PDCD6IP
